Organism: Homo sapiens
Source: Harmonizome dataset Tahoe Therapeutics Tahoe 100M Perturbation Atlas
Set type: drug perturbation
Association: gene-drug perturbation associations by differential expression of gene following drug perturbation
Measurement: gene expression by RNA-seq

Increased expression (100):
- IGFBP3 (insulin like growth factor binding protein 3)
- SERPINE1 (serpin family E member 1)
- CXCL8 (C-X-C motif chemokine ligand 8)
- COL6A3 (collagen type VI alpha 3 chain)
- NDRG1 (N-myc downstream regulated 1)
- VIM (vimentin)
- LOX (lysyl oxidase)
- EEF2 (eukaryotic translation elongation factor 2)
- CD44 (CD44 molecule (IN blood group))
- SPOCK1 (SPARC (osteonectin), cwcv and kazal like domains proteoglycan 1)
- KCNMA1 (potassium calcium-activated channel subfamily M alpha 1)
- TIMP3 (TIMP metallopeptidase inhibitor 3)
- LOXL2 (lysyl oxidase like 2)
- MT2A (metallothionein 2A)
- JARID2 (jumonji and AT-rich interaction domain containing 2)
- PRELID2 (PRELI domain containing 2)
- VCAN (versican)
- F3 (coagulation factor III, tissue factor)
- ACTG1 (actin gamma 1)
- FLNA (filamin A)
- ATP13A3 (ATPase 13A3)
- EGFR (epidermal growth factor receptor)
- STC1 (stanniocalcin 1)
- GBE1 (1,4-alpha-glucan branching enzyme 1)
- BNIP3L (BCL2 interacting protein 3 like)
- RPS12 (ribosomal protein S12)
- PDE10A (phosphodiesterase 10A)
- CALR (calreticulin)
- CYB5R3 (cytochrome b5 reductase 3)
- TGFBI (transforming growth factor beta induced)
- NAV1 (neuron navigator 1)
- NFE2L1 (NFE2 like bZIP transcription factor 1)
- FTH1 (ferritin heavy chain 1)
- TMSB10 (thymosin beta 10)
- COL5A1 (collagen type V alpha 1 chain)
- KLF7 (KLF transcription factor 7)
- MRPS6 (mitochondrial ribosomal protein S6)
- AXL (AXL receptor tyrosine kinase)
- RPS2 (ribosomal protein S2)
- RACK1 (receptor for activated C kinase 1)
- HYCC1 (hyccin PI4KA lipid kinase complex subunit 1)
- KLF6 (KLF transcription factor 6)
- SF3B1 (splicing factor 3b subunit 1)
- RPL35A (ribosomal protein L35a)
- RAB2A (RAB2A, member RAS oncogene family)
- ITPR3 (inositol 1,4,5-trisphosphate receptor type 3)
- STC2 (stanniocalcin 2)
- NALF1 (NALCN channel auxiliary factor 1)
- MMAB (metabolism of cobalamin associated B)
- NAV2 (neuron navigator 2)
- PFN1 (profilin 1)
- VEGFA (vascular endothelial growth factor A)
- CDH13 (cadherin 13)
- KDELR1 (KDEL endoplasmic reticulum protein retention receptor 1)
- HMGA1 (high mobility group AT-hook 1)
- CMIP (c-Maf inducing protein)
- PSD3 (pleckstrin and Sec7 domain containing 3)
- ATXN1 (ataxin 1)
- RPS3 (ribosomal protein S3)
- ZBTB20 (zinc finger and BTB domain containing 20)
- UBA6 (ubiquitin like modifier activating enzyme 6)
- PHLDA1 (pleckstrin homology like domain family A member 1)
- RPL37A (ribosomal protein L37a)
- CDC27 (cell division cycle 27)
- RASA2 (RAS p21 protein activator 2)
- LPP (LIM domain containing preferred translocation partner in lipoma)
- EPHB1 (EPH receptor B1)
- DPYSL2 (dihydropyrimidinase like 2)
- PLOD1 (procollagen-lysine,2-oxoglutarate 5-dioxygenase 1)
- PGM3 (phosphoglucomutase 3)
- RPS17 (ribosomal protein S17)
- RABGEF1 (RAB guanine nucleotide exchange factor 1)
- RPS19 (ribosomal protein S19)
- PPFIBP1 (PPFIB scaffold protein 1)
- ITPR2 (inositol 1,4,5-trisphosphate receptor type 2)
- MKI67 (marker of proliferation Ki-67)
- DDIT4 (DNA damage inducible transcript 4)
- FAT1 (FAT atypical cadherin 1)
- ANKRD12 (ankyrin repeat domain 12)
- IFI6 (interferon alpha inducible protein 6)
- ANKH (ANKH inorganic pyrophosphate transport regulator)
- CLMP (CXADR like cell adhesion molecule)
- ARRDC3 (arrestin domain containing 3)
- FLNC (filamin C)
- EGR1 (early growth response 1)
- PTPRF (protein tyrosine phosphatase receptor type F)
- AMPD3 (adenosine monophosphate deaminase 3)
- UAP1 (UDP-N-acetylglucosamine pyrophosphorylase 1)
- BHLHE40 (basic helix-loop-helix family member e40)
- FOSL1 (FOS like 1, AP-1 transcription factor subunit)
- AKAP9 (A-kinase anchoring protein 9)
- ANGPTL4 (angiopoietin like 4)
- MTSS1 (MTSS I-BAR domain containing 1)
- KAZN (kazrin, periplakin interacting protein)
- TOP2A (DNA topoisomerase II alpha)
- PLP2 (proteolipid protein 2)
- KLF10 (KLF transcription factor 10)
- RPL23 (ribosomal protein L23)
- REV3L (REV3 like, DNA directed polymerase zeta catalytic subunit)
- NUCB2 (nucleobindin 2)

Decreased expression (100):
HSPA5, GAPDH, COL1A1, HSP90B1, FN1, AHNAK, PTMA, CANX, IER3, SOD2, RPS6, IL6ST, UBC, NAMPT, TM4SF1, UBR5, P4HA2, HDLBP, H1-0, ASPH, RPL8, TPT1, RLF, KDM3A, COL1A2,
ERO1A, S100A10, GNB1, MAP4, RHEB, WSB1, ZFAND3, TNIP1, NPM1, ANXA2, RBM39, PARP14, OGA, PJA2, THY1, SDC4, RRBP1, RPS24, QKI, SLC5A3, HNRNPA2B1, RAB1A, FNDC3B, DSTN, RYBP,
CAVIN1, MT1X, PDIA4, HNRNPU, HNRNPK, TMSB4X, S100A9, STAT1, SP100, USP3, RPL19, SF3B2, COL3A1, IRF1, RPS15, FSTL1, PNRC1, RPL14, PPIB, PTK2, ITGB1, P4HA1, NAP1L1, CALM2, BZW1,
RPS21, GLG1, AP2B1, SLC7A11, PDE4D, PPP1CB, CTNNA1, RPS23, NPEPPS, WASF2, DEK, RPS11, TMEM263, IRF2BP2, RHOA, IER3IP1, RPL32, COL4A1, ST13, MX2, HMGB1, RAD21, ATP5F1B, EIF4A1, GNG12

Gene set: Pexidartinib (hydrochloride)_HS-578T
Pexidartinib (hydrochloride) perturbation in HS-578T cell line (Tahoe Therapeutics)
